Gene set: BE-29-DG26_10uM
Species: Homo sapiens
Database: Harmonizome dataset NIBR DRUG-seq U2OS MoA Box Gene Expression Profiles
Description: Dose=10uM, Varespladib, Secretory Phospholipase A2 (sPLA2) Inhibitors targeting PLA2G1B, PLA2G2A, PLA2G5, PLA2G2D, PLA2G2E, PLA2G7, PLA2G6, PLA2R1, PLA2G3, PLA2G12A, PLA2G12B, PLA2G4F, PLA2G2C (Novartis, 155815)
Link: https://pubchem.ncbi.nlm.nih.gov/compound/155815
Set type: drug perturbation
Association: gene-drug perturbation associations by differential expression of gene following drug perturbation
Measurement: gene expression by RNA-seq

Increased expression (7):
TIMM8B LGALS3BP MYL6 HDAC5 HSPB1 COX7B RPL35

Decreased expression (1):
- PRKCA (protein kinase C alpha)
